Organism: Mus musculus (genes given as human orthologs)
Source: ChEA3 benchmark signatures
Content: genes that go up after a single transcription factor is knocked out, knocked down or overexpressed (GEO study)

Genes (228):
PSMB4, CLU, CLEC4E, EMP3, EIF3D, ATP5F1A, NUDT1, CPA3, S100A10, GPS1, DNAJC9, ANAPC5, PPM1G, TMEM238, NDUFV3, U2AF2, NR1I4, FEN1, RASL11B, RANBP1, NR1I3, CBFB, IDH3B, MFNG, SNX1,
GEM, CSNK2B, RP9, FAH, RPL4, PSMD5, EREG, KLF1, PDGFRB, F2R, CTSE, SH2D5, PDE2A, CPSF1, PRIM1, PCNA, CAMP, MPO, PHB1, ATP5F1B, SLCO3A1, NUP62, GNB2, CDK5RAP1, SDHB,
ELANE, MCM7, EGFL7, RPL26, EXOSC7, GPR65, PTPRCAP, AGPAT2, NFE2, MIF, PSMA2, CD177, CCT7, NHP2, SMYD2, UBXN1, S100A8, COX6A1, UROD, POLD2, IFITM3, ECH1, SERINC3, HMGA2, GTF3A,
EMILIN2, LGALS9, RPS11, NT5DC2, CYC1, NEDD4, PSMB3, FABP5, LCN2, PLP2, SELPLG, IL33R, RPL6, RUVBL1, STIP1, FXYD5, PIGQ, NDUFS7, LRG1, MTHFD1, MCEMP1, TSPAN4, FBL, ACADL, MYC,
CD72, CLIC1, TK1, COX5B, RFC5, LIG1, CDK4, PDRG1, SNRPF, AFF3, ARHGDIB, PPP1CA, BLVRB, PSMD12, CLEC4D, CHCHD2, VPS28, LGALS3BP, RPS15, PSMB9, MOGS, HEMGN, SRM, PEBP1, IDH3G,
CEP19, GSTP1, TAP2, ANKRD36, SHISA5, SLC29A1, POLR2L, FTH1, IMPDH2, GCLM, PSMB5, C3, CRTAP, ATP1B1, RAPSN, CD48, ACSL5, CDK1, PSME2, CDK2AP1, HSP90AB1, THBS4, NOP10, RPA1, SNRPD2,
NT5C, PSMC3, SH3BGRL3, CDCA5, SDSL, NKG7, HSPD1, HNRNPF, PRTN3, RUVBL2, RPL28, SNRPB, LXN, UBALD2, GAR1, CCT5, ISG20, SULF2, ITGB7, KLHL6, LYPD6B, STX2, MACROD1, ERMAP, DCTPP1,
CRIP1, LILRB4, HSPH1, S100A11, CTSW, ATP5F1D, GVINP1, PRDX5, CCT3, IL2RG, PNP, OSBPL5, AQP1, MFGE8, DIPK1B, TRIM28, XPC, NDUFA13, DDB1, VIM, MGST2, APEX1, EIF3C, PRDX2, LDHA,
PSMB10, GZMB, SSTR2, TMEM98, ZMPSTE24, MAPK12, SEMA4A, NRGN, PPA1, HP, IFITM2, CTSD, SLC22A3, TPI1, TAGLN2, ZNF496, GOLM1, CHIT1, ADGRG3, AFAP1L1, AHSA2P, B2M, IRGM, PSME1, HSPE1,
GBP2, MKI67, CTSG

Experiment: SPI1 KD MOUSE GSE5654 CREEDSID GENE 202 UP
